Organism: Rattus norvegicus
Source: Enrichr library DrugMatrix
Set type: genes differentially expressed in rat or human cells and tissues after a compound
Resource: https://ntp.niehs.nih.gov/drugmatrix/

Up-regulated or higher (300):
Dennd4b, Apoe, Psmg1, Rmnd5a, Rrp7a, Cyb5a, Asns, Fbxl5, Rnf5, Pip4k2a, Isca2, Deaf1, Kmt5c, Tprg1l, Hmox1, Alas2, Phospho1, Lars1, Itgb2, Septin1, Ddx27, Pld2, Zfp36, Psmc1, G6pd,
Nubp1, Slpi, Atp6v1c1, Rnf10, Cd47, Syk, Psmb3, Psmd13, Bcas2, Lsp1, Rab11b, Taldo1, Lypla2, Gadd45gip1, Tnc, Psmd3, Gstp1, Canx, Rraga, Ddx6, C5ar1, Fcna, Ube2r2, Smox, Stradb,
Creg1, LOC120101643, Mob2, Snx3, Slc3a2, Unc119, LOC685548, C1qc, Lrg1, Golga7, Cd36, Vps29, Npm1, Faap24, Sumo3, Psme1, Fam98a, Nap1l4, Cdk1, Nedd4, Id3, Arhgdib, Gda, Prf1, Chst12,
Polr2g, Tnf, Npc2, Ppp1cc, Grn, Hmgb2, Hacd2, C1qb, Coa5, Trir, Sft2d1, Dnase1l3, Lamtor1, Lilrb4, Lage3, Csde1, Psma6, Psmb10, Kansl2, Sert1, RT1-Da, Mbd3, Psmc5, Ibsp, Cdc25b,
Srm, Fcnb, Lrba, Tefm, Slc7a7, Gadd45a, Eif4ebp1, Maf1, Brd2, Git2, Capn15, Rgr, Ubqln4, Timm23, Rgs19, Copz1, Serpina3m, Smco4, Mgat3, Scoc, Rps20, Lbr, Tmem176a, C1qa, Tk1,
Rpl12, Atp13a1, Stat2, Tubb4b, Adgre5, Prg2, Rheb, Pttg1ip, Mrps5, H1f0, Mrpl17, Ctss, Ndufb8, Apoa1, Atp1a3, Exoc3l4, Sparc, Acp5, Atp5mc2, Psmd4, Sod1, Larp7, Kcna2, Slc25a21, Dpp7,
Timm13, Polr1h, Ccl6, Map4k2, Eif3g, Pik3cd, Orm1, Vps51, LOC100912041, Asic3, Idh3g, Ndufb11, Prdx2, Rhog, Uqcrc2, Plod2, Vcam1, Rpl10a, Cd63, Cd74, Nudt21, Atosb, Rack1, Stmp1, Serp1,
Nup88, Cdr2, Pcna, Fech, Tnip1, Spp1, Ucp2, Dohh, Rpl21, Col5a1, Dnpep, Vim, Tmcc2, Clec4a3, Atp5po, Rpl39, Rpl6, Tubb5, Carhsp1, Ap2m1, Dhrs1, Degs1, Pcyt1a, Dhrs11, Cpne3,
Gtf2b, Khk, Psmd11, Gss, Serpini2, Scn4a, Ppm1a, Gpc1, Mmp2, Wdr45, Pnrc2, Gpnmb, Gata1, Ppp1r18, Mgst1, Srgn, Erp29, Urah, Hnrnpf, Tyrobp, Cavin3, Atp5pb, Pgam1, Fcf1, Bnip3l,
Camk2g, Mkrn1, Med25, Mob1a, Id1, Ppp2r1b, Prdx1, Gars1, Hemgn, Fbh1, Tpt1, Banf1, Alad, Coq8b, Nme1, Coro1b, Cebpd, Mpst, Bloc1s2, Hck, Apeh, Ctdsp1, Ypel3, Bri3, Nkg7,
Cox7a2l, Msrb1, Alox5ap, Txnip, Sf3b2, Gpsm3, Prph, ARD1, Snrpa, Wbp2, Gsta2, Nptxr, Hbs1l, RGD1561181, Cndp1, Rab38, Thpol1, Ppp3ca, Dynll1, Dcn, Col1a1, Selenop, Dusp2, Ldha, Rhoc,
Col4a1, Plekhb1, Sub1, Hal, Rsad2, Aif1, Papss1, Smad5, Selenbp1, Ttc1, Acta2, Cdc42, Gpx3, Cpt1a, Farsb, Dapk1, Pola2, Pecr, Ttn, Zfp414, Pcolce, Polr2c, Mrps24, Alox15, Rps10

Down-regulated or lower (300):
Abcb10 Acyp1 Adsl Auh Akap17a Akr1a1 Akt1 Angel2 Ankrd13c Arf5 Arhgap11a Arl6ip5 Arpc1b Arrb2 Asb6 Atp2b1 Atp5f1a Atp5f1c Atp5mc1 Atp5mf Bach1 Bcap31 Brk1 Brox C1h9orf40
Ca2 Cavin2 Cbln2 Cd37 Cdc50a Cdca4 Cdipt Cfl1 Chchd3 Chmp5 Chordc1 Churc1 Cic Cks2 Clta Cltc Cnn2 Cnot10 Commd8 Cops2 Cotl1 Cox7b Coxfa4l3 Cr1l Csrp1
Cxcl12 Cxxc5 Dazap1 Dcun1d5 Ddx39a Dhx38 Diaph1 Dkc1 Dnajc9 Dnmt1 Dot1l Dstn Dusp7 Dut Dync1i2 Eef1b2 Eef1g Eif5 Eif5b-ps1 Emb Eri1 Etfb Ewsr1 F5 Fam111a
Fam117a Fam120a Fam98c Fbxw5 Fem1b Fen1 Fgf9 Fgl2 Fhl1 Flna Fth1 Gabarap Gch1 Gclc Ggh Glul Gmfg Gp5 Gripap1 H2ax H2az2 Haus4 Hdip1 HIAT1 Hk1
Hmbs Hmga2 Hmgb1 Hmgn1 Hnrnpa1 Hnrnpk Hnrnpm Hopx Hp Hspa5 Hspe1 Hypk Ifrd1 Igfbp5 Incenp Ip6k1 Irak1 Itgb1 Jchain Kifc1 Klc1 Krcc1 Lcn2 Lcp1 Lcp2
Ldhal1 Lgals3 Lgalsl Lig1 Lig4 Limd2 Llph-ps1 LOC120102456 LOC366772 LOC690109 Lsm14a Luc7l2 Lyl1 Lyz2 Macroh2a1 Manf Marchf6 Mcm5 Med24 Memo1 Mier1 Mif Mki67 Mmp14 Mpp1
Mrpl53 Mta2 Mxd4 Myh9 Myo9b Nap1l1 Ncapd2 Ndufa3 Ndufa5 Ndufb7 Ndufv2 Nedd4l Nedd8 Nfe2 Nme2 Nop10 Nop53 Nptn Npy Nudt4 Nup107 Nup210 Os9 Pabir1 Pacc1
Pcbp1 Pck2 Pdcd2 Pdlim1 Pgk1 Phf2 Plac8 Pmpca Pon2 Popdc2 Prpf38b Prpf4 Prps1 Prr13 Psmb4 Psmc2 Ptpn11 Ptpn18 Ptpn6 Pts Qki Rab27a Rac1 Raly Ran
Rasa3 Rbbp7 Rbm10 Rbm3 Rbm39 Rbm8a Rere Rfc3 Rnaset2 Rnf130 Rnpc3 Rpia Rpl10 Rpl13a Rpl23 Rpl29 Rpl32 Rpl35a Rps11 Rps15 Rps17 Rps3a Rps5 Rps6 Rps7-ps20
Rps8 Rpsa Rreb1 Rrm1 Rsbn1 S100a4 S100a9 Sdcbp Sec11a Selenof Selenoh Septin5 Serbp1 Serf2 Sfpq Sh3bgrl3 Slc30a9 Smap2 Snrnp27 Snrpb Snw1 Sod2 Son Spcs3 Spop
Sptbn1 Ssx2ip Stk10 Stmn1 Syvn1 Tacc3 Tacr1 Tagln2 Tardbp Tbce Tcp1 Tcp11l2 Tfam Tfrc Tgoln2 Tln1 Tm9sf1 Tmed2 Tmed9 Tmem14c Tmod1 Top1 Topbp1 Tpcn1 Tpm4
Trpm7 Tsc22d1 Tsc22d4 Tuba1b Uba2 Ube2j2 Ubr7 Uqcrh Urod Use1 Usp32 Usp33 Vdac3 Vrk3 Vwf Wdr1 Xpo1 Ybx1 Ybx3 Ypel4 Ywhae Ywhah Zc3h15-ps3 Zfand6 Zfp638

Gene set: Diethylstilbestrol-280 mg/kg in Corn Oil-Rat-Bone marrow-1d
